# HSF1 KD HUMAN GSE3697 CREEDSID GENE 779 DOWN

Organism: Homo sapiens
Source: ChEA3 benchmark signatures
Content: genes that go down after a single transcription factor is knocked out, knocked down or overexpressed (GEO study)

Genes (259):
TMEM97, MLLT11, ASPH, MTCH1, SLC12A7, TXNIP, ROR1, MLYCD, ERLIN1, KLHL25, CENPI, GLP2R, NPTX1, LGALS1, SMPDL3A, H4C15, CPA4, MGST3, MAN2A1, NMB, CRIP1, APMAP, CRYAB, ANKRD11, MORC4,
QSOX1, LIFR, AQP1, NT5E, CCND3, DNAJB2, VIPAS39, PRKAG1, POLD4, IER5, MT2A, RAD23A, SEMA3F, SELENOW, LOXL1, ZMAT3, THY1, H2BC21, IL7R, TMEM62, CD46, STOML1, IL6ST, BAG3, FNDC3B,
ALDH9A1, ZNF185, HSPA4L, ANXA8, TSPYL4, SQOR, LIPA, DPYSL2, OSMR, WWC3, CCNO, DDB2, H2AC25, ADH5, CCIN, HDAC4, IL11RA, SLC38A6, DGKA, ADAT1, FSTL1, C1S, GPN1, KIF3B, MGLL,
CHRNA5, BACE1, BDKRB1, PSMD13, CYP24A1, NFIC, ULBP2, ZNF473, HSPB1, PLSCR4, MTMR9, IGF2R, PLEKHB2, PCDHA1, HSPA6, ANOS1, CLIC3, OLFML2A, TMBIM6, COX17, H2AC6, DHTKD1, ECE1, RNF43, HGSNAT,
RGS2, AHNAK2, MCFD2, SFN, GLB1L, LAMP3, SNRNP27, ADGRG6, MICB, HBA1, IGF2-AS, PLOD1, ADAMTS1, MALL, CLDN4, ST3GAL1, TBX3, SLC67A1, H2AC7, STX4, H2AC11, CRLF1, TGFBR3, SLCO4A1, ABCC3,
SUMO1, CDKN1A, ALDH3A1, IGFBP3, MTMR11, CIB1, LAMB3, PGLS, GNPDA1, H4C3, TCEA2, PAPPA, SLC35E2B, DET1, PXMP2, AHSA1, BMP4, PEA15, CAB39, MICA, EIF4A2, MSX1, NETO2, CLIC2, FAR2,
TMEM87A, RAB11FIP2, COL4A4, PLEKHA1, IL13RA1, HSPA1B, GFUS, COPZ2, CYB5R1, DNAJB4, P4HTM, FBXL12, SERPINH1, RGL1, DDIT3, PRKAR1A, DNAJB1, MBOAT7, NUP210, MAFG, PXDN, NOTCH1, ALDH3B1, TRPC4AP, LETMD1,
SLC5A3, ZNF573, ETFB, MPZL1, H2AC19, ITGA5, TST, SKAP2, FNIP1, HCP5, CD151, MT1E, CRAT, BST2, NIT2, HSPH1, TMEM230, CTSD, TM9SF3, GPHRB, IVNS1ABP, SLC41A3, PAQR4, TIMP4, SZRD1,
ENGASE, MYO1C, TRIM26, SLC22A4, YIPF5, SERPINE1, GINS4, ASL, HACD1, BBS4, EIF2B2, LEPROT, EMC9, GMCL1, GALT, MTRR, CASP7, TSPAN4, PSORS1C1, FBXL14, HERPUD1, USE1, MT1F, PPP1CC, GSTZ1,
FAM114A1, PKIA, PLGRKT, TBL1X, HTRA1, BLVRB, CRELD2, MGAT5, ERGIC2, HSPB8, SLC35G2, H3C10, ALDH2, CDC45, SIDT2, HSF1, SLX1A, HMOX1, NDRG1, P4HA2, TTLL7, RABAC1, MT1H, GMPR2, STXBP1,
DNASE1L1, DNAJA4, LMAN2L, CKAP4, TMEM45A, GNAI2, FAM20B, SORL1, TCTA
